Organism: Rattus norvegicus
Source: Enrichr library DrugMatrix
Set type: genes differentially expressed in rat or human cells and tissues after a compound
Resource: https://ntp.niehs.nih.gov/drugmatrix/

Up-regulated or higher (295):
Tprg1l Mgat1 LOC302085 Tln2 Npm1 Msmo1 ARD1 Asic3 Dhtkd1 Dusp2 Gsta2 C4bpa C9h2orf69 Akr7a3 Slc28a1 Rdh10 Cyb5a Prph Cfi Sap30bp Bcar3 Kdm5b Timm13 Akap6 Vtn
Lage3 Perp Tram1 Cth Odc1 Rps8 Kti12 Tmem97 Pmvk Golga7 Enpp2 LOC690257 Anapc2 Banf1 Crym Cltc Vdac3 Tmem205 Rpl10 Tmem14c Cd302 Bsg Decr1 Insig2 Gatad2b
Tsc22d1 Fabp7 Katnbl1 Baat Pgs1 Dus1l Lrpprc Kcna2 Pabir1 Acaa2 Smim14 Rpl39 Isyna1 Idi1 Rab5if C17h6orf62-ps1 Timm8a1 Csad Gpha2 Pnp Cyp3a23-3a1 Ugdh Sh2b1 Gclm Nipsnap1
Khk Hsd17b12 Rita1 Pdia4 Tacr1 Acadm Ldhal1 Mgst1 Bex3 Sec11c Pold4 RT1-Da Adhfe1 Nup188 Gclc Wsb2 Rpl23 Ces1c Zranb3 Kdelr2 Inpp5b Txnip Ercc3 Cyp2c22 Lrp11
Ssr3 UGT1A6 Mif Cd14 Mrpl41 Tuba1b Tmed2 Tor1a Sod2 Gdi2 Cyp2a2 Eif4e2 Cycs P4hb Cpq Adora1 Sema6a Apoa1 Uqcrh Leng9 Serpina3n Rpl32 Lsr Hp Ran
Cela1 Smad5 Sdf2l1 Mbl1 Spon2 Adra2b Slc25a33 Hnrnpk Nnt Cstb Fahd2a Atp5mc1 Abcb11 Acp2 Acsl3 Slc16a1 Rps20 Tfrc Ctsc Lamtor4 Rps19 Pfkfb1 Icam1 Prdx4 Pck1
Myd88 Psmb3 Rdh16 Timm23 Fgb Cyp3a18 HSD3B Ptpn7 Orm1 Rpl6 Chmp5 Sult1a1 Tmem256 Gstt3 Prdx1 Sars1 Tat Rai14 Nme2 Mrpl15 Psmc1 Slc10a1 Rrp7a Hsd17b10 Akr1c3
Eif4a1 Serp1 Ugt2b15 Timm21 Cxcl16 Shmt2 Aadac Srsf5 Grm7 Pdia3 Ugp2 Yipf1 Tnfrsf11b Slc7a12 Trnt1 Ghdc Chordc1 Amfr Plat Proc Nptxr Cyp1a1 Aox1 Prickle3 Tsku
Asxl1 Smpdl3a Glyatl2 Scn4a Lcn2 Akr1d1 Hypk Flna Hao2 Spp2 Creb1 Fkbp11 Sult1b1 Pmpca Vrk3 Ppp4r3a Tbca Tbc1d9b Gstm1 Psmb2 Mrps5 Pgrmc1 Serpini2 S100b Uox
Ephx1 Mpc1 Mcee Selenop Akr1a1 Sult1e1 Tmt1a Hprt1 Abtb2 A2m Pcbp1 Vps51 Map2k5 Ccng1 Vps29 Acta2 Rida Cnnm3 Dio1 Emc6 Muc17 Serpina3m Exosc2 Cyp2c11 Gamt
Cpt1a Myo9a Rbm8a Nedd8 Mrpl16 Prap1 Vamp4 Rps6 Eif2s1 Isca2 Cisd1 Cxcl9 Bcap31 Asgr2 Rps11 Pah Lgals3 Acp3 Bkgd Setd1a Marchf9 Hadhb Lamp1 Fbxw5 Pgap6
Hadh Mal2 Cr1l Slpi Ywhah Nrep Tmem150a Tmem176a Fmo1 Dnmt1 Stac3 Itih3 Rpsa Bckdhb Prpsap2 Ttn Ceacam9 Auh Mrps11 Rhoc

Down-regulated or lower (305):
Rnf130, Txn1, Plaat3, Nr0b2, Copz1, Gda, Ppp1r3c, Rnase4, C3, Cp, Prlr, Fth1, Slc25a20, Slc22a18, Med1, Lman1, Egfr, Sar1b, Cxxc5, Mpnd, Atp5mc3, Upb1, Plpp3, F5, Stat3,
Pgk1, Apoa5, Urod, Ndufb10, Apoc1, Onecut1, Cpne3, Mrps35, Rarres2, Glul, Cxcl12, Zfand6, Prodh2, Eif5, Jpt2, Fabp1, Pts, Jade1, Abhd2, Fetub, Dram2, Adh1c, Ddhd1, Aspg, Cavin3,
Slc6a13, Cdo1, Gck, Inhbe, Mmp2, Tnfrsf9, Pigr, Mlycd, Eci3, Vegfa, Slco2b1, Acaa1b, Dnpep, Mrps7, C5l1, Ldha, Xylb, Btg2, Gk, Akap17a, Apoa2, Ube2g2, Crb3, Wbp1l, C1qc,
Thnsl2, Atp6v1c1, Plbd2, Popdc2, Hmgn1, Serping1, Apoe, Rnf19a, Polg2, Hrg, Wbp2, Retsat, Ammecr1l, Psmg1, Mrpl30, Uqcrc2, Srsf11, Zfp513, Acsl1, Klf6, Rrbp1, Srd5a1, G6pc1, Tpcn1, LOC120101643,
Akr1c14, Hsd17b6, Abcc2, Cyp1a2, Cideb, Ang, Swi5, C4bpb, Tubb4b, Papss2, Bri3, Aldh3a2, Mst1, Mrps12, C9, Sypl1, Serpind1, Cdh1, Slc39a8, Sft2d2, Hmga2, Hspa5, Itih4, Zbtb7a, Rcl1,
Gbe1, Psmb10, Fgfr2, Ibsp, Immt, Sult2a1, Fbp1, Ahcy, Pitpnb, Hsd17b2, Atp5mc2, Znrf1, Junb, Hspa8, Smpd1, Tdrd7, RGD1565889, Atf3, Cdc50a, Cyp51, Gckr, Rpl12, Carhsp1, Ethe1, Klf9,
Nudt4, Azgp1, Rdh7, Adora3, Sert1, C2, Sdhb, Ftcd, Tmed7, Urah, Fah, Gsta3, Nfib, Hmgcs1, Ehhadh, Fads1, Coq7, Ca3, Cdip1, Il33, Rbis, Lcat, Pecr, Acadl, Laptm4b,
Pgam1, Pgap2, Nr1h4, Pacc1, Comt, Cd74, Apcs, Xpo7, Icam2, Nsmaf, Use1, Tars1, Pccb, Phb2, Marchf6, Cyp2e1, Sptbn1, Avpr1a, Cops4, Slc25a25, Clp1, RGD1561181, Abcc6, Ccl6, Gnmt,
Ndufa3, Lhpp, Pxmp2, Rps3a, Kmo, Irf2bpl, Dst, F10, Ppa1, Unc93b1, Ddx6, Nsdhl, Psma4, Adipor2, Napa, Arhgef3, Serpina3c, Ndufs7, Atp2b1, Serpina11, Rcbtb2, Snw1, Lrp6, Bag3, Psmd2,
Msl2, Enpp1, Tcp1, Ppp3ca, Rtcb, Son, Lipc, Klkb1, Ankrd13c, Eef2, Pon1, Trim28, Tmem11, Unc5a, Cnot8, Pgrmc2, Rnf128, Ccdc80, Sumo3, Gjb1, Nlgn2, Rnf103, Zfhx4, Gne, Sod1,
Stt3b, Acox2, Secisbp2l, Oaf, Cul3, Slc25a30, Acsl4, Atp5pb, Dpys, Acy1, Vdac2, Fmo5, Zfp36, Nfe2l2, Hnrnpm, Fos, Atg101, Arhgef7, Zfp36l1, Dmgdh, Cebpa, Gdf15, Sgta, Mtarc2, Crat,
Pttg1ip, RGD1565157, Alcam, Pyroxd2, Ier2, Rbp1, Plk2, Rpl29, Acly, Eef1b2, Id2, Canx, Tmem135, Jun, Npc2, Glod5, Ei24, Osgin1, Nit1, Notch2, Sec11a, Dgat2, Sat2, CES5, Ntmt1,
Cpb2, Helz2, Gnpnat1, Sub1, Rps17

Gene list: Ketoconazole-227 mg/kg in Corn Oil-Rat-Liver-3d
